Organism: Homo sapiens
Source: Harmonizome dataset LINCS L1000 CMAP Signatures of Differentially Expressed Genes for Small Molecules
Set type: small molecule perturbation
Association: gene-small molecule associations by differential expression of gene following small molecule perturbation
Measurement: gene expression by L1000 assay

Increased expression (204):
JAG1, DYRK3, NEU1, HMOX1, XBP1, SULF1, MCL1, ARMCX1, CASP10, SARS1, PTN, CHAC1, LIMCH1, APBB2, KDR, CARS1, ICAM1, CRABP2, VNN1, NEDD9, KCNJ2, TRD, NFKBIA, OGT, PDE4DIP,
SIK1, WARS1, SPRY1, CD52, H2BC8, TRDV3, PTBP2, PLEKHA5, IGHM, CRABP1, PDZK1IP1, MAST4, PELI1, TM4SF1, DEPP1, SAT1, NVL, SCG5, BMP2, LAMP3, SWAP70, HSPA13, PDE4C, SLC7A1, SCGB1D2,
TCEAL2, EXT1, IFNAR1, ATF3, IRF9, IGLJ3, SLC5A3, PPOX, IDO1, CCN2, H2BC5, GTPBP2, MTMR11, APOLD1, SLC7A5, RFTN1, DBT, CTNND1, PAPSS2, CFB, MAGI2, CD40, EPAS1, JCHAIN, DIPK1A,
PIM1, PTGS2, RAPGEF5, RGS5, PCSK1N, H2AC6, NNMT, THBS2, NAV2, IGLL3P, IER5, PCK2, PLEKHM1, HLA-E, GOLGA8H, MARS1, MEST, SGCE, CBS, FGFR2, RGS16, IGL, PRUNE2, A2M, CXCL3,
H2BC21, HBEGF, IGKV4-1, DUSP5, VEGFA, CCN1, SLC7A11, PHGDH, RPS6KA2, SRGN, DENND1B, ASNS, NT5E, OSBPL10, TPP1, FILIP1L, PON3, CD55, ORC1, JUN, VAMP1, SHMT2, YARS1, CXCR4, PAWR,
ROBO1, SLC3A2, PIK3CA, SOCS2, UBE2L6, LDOC1, BEX4, RGS1, SGK1, HSD17B6, ZFP36, SSPN, RGCC, CDK5RAP3, IGKC, 1060P11.3, EDN1, TRIB3, CXCL1, IGKV1-5, GADD45A, VCAM1, CDKN1A, XIST, HERPUD1,
NEAT1, LYZ, LMO3, SEZ6L2, SCUBE2, CCNL1, IFRD1, DUSP1, H3C10, AARS1, PLA2G4A, POSTN, ETS2, TUFT1, POU2AF1, NR4A3, ATP11B, SLC38A2, DNAJA3, MZB1, STON1, TMEM176B, GARS1, CPE, GSDMB,
SLC38A1, DNMT3A, DCHS1, MAFF, FUT1, ARNT2, DDIT3, GUSBP11, LGALS4, GNG11, SCGB2A1, CXCL9, PMAIP1, RTN2, DDIT4, FZD1, H1-2, ZEB1, FABP4, CXCL2, HDAC9, ADGRG6, CDK14, SQSTM1, NELL2,
RFNG, ALAS1, GJA1, TESK1

Decreased expression (152):
MAPKAPK3 NPY SORD CKB NDUFA8 CD58 GALNT2 CCNE2 SKP1 SLC16A3 EBP PPIF MCAM PRDX3 IMPA2 TMPO CDC42 AKAP7 GLUD2 BLMH SPAG4 LSM4 GRSF1 TUBB4B AK4
CCNA2 PPP3CA IDH2 DHCR7 S100A2 RPA3 BNIP3 TCN1 SRSF1 TFDP1 GATM ARHGEF6 ABHD2 ALDOA ERGIC2 CRYZ EFHD1 CDKN3 ICMT GLUD1 CCND1 TPX2 FEN1 SKP2 MCM3
IDI1 PBK MCM4 SET CENPU PGAM1 DEFB1 TRIP13 DBI HSDL2 MBP FASN TNC EMP2 PAICS IL1B NPC2 VRK1 HADH GPI RPS5 PTGES PTMA SLC27A2 ARPP19
CRIP1 DHFR KIF20A PDP1 INPP5A HOXA10 LMNB1 LAMA3 NME4 TBL1X ALDH1A3 LSM3 MAD2L1 TUBB SCARB1 SRP72 CPD KRT10 ZBTB18 HOXC6 S100A7 CD9 FAM162A ALDH18A1 LYPLA1
MCM6 BMERB1 CYFIP1 BCLAF1 GSTM3 TSPAN6 PIK3R1 RBBP4 TYMS DCPS GINS2 UBL3 CA12 OXCT1 SELL SERPINE2 GLUL CDH2 RAD51C CPVL CDC123 POP4 NUSAP1 XRCC5 IGFBP5
ACTB TMX4 TACC3 S100A10 SCD DLGAP5 EIF4E PCCB ECI2 CD99 DKK1 PKM ATAD2 PURA BAG2 CST3 G0S2 LIPA POLE2 ASPH OAT CLU PCLAF ENDOG CEP55
MRPS30 SORL1

Gene set: BRD-K28296557_Akt inhibitor IV_PC3_24.0_h_10.0_um
